Organism: Homo sapiens
Source: Harmonizome dataset LINCS L1000 CMAP CRISPR Knockout Consensus Signatures
Set type: gene perturbation
Association: gene-gene associations by differential expression of gene A following perturbation of gene B
Measurement: gene expression by L1000 assay

Increased expression (250):
XIC, CXCL12, SMC1A, DNAJA3, CA2, WDR7, NPY1R, TSPYL5, PROM1, LMO2, EIF5A, FIS1, ALCAM, GABRP, TMT1A, ARID4A, ADD3, PEG3, NRGN, RARRES1, PDE2A, FKBP1B, GOLGA8A, MYBPC1, TXNL1,
GREM1, PDGFRL, SLC5A6, KRT19, LDB2, IDH2, LXN, UGT2B28, RAD23B, TXNDC9, TNNT1, ATP6V1C1, C1orf54, EGR2, AKAP12, LY6E, CNIH1, HSD11B1, RUFY3, ATP5MJ, STEAP1, CLIC2, SELL, ABAT, SERPINA3,
POLE2, ADO, MT1E, PRKAR2B, PKIA, CRBN, LRIF1, THBS1, SFRP1, DAXX, PDP1, NDN, EVI2A, ISG15, GTPBP8, STOM, GABARAPL2, DCPH1, NCAM1, CYRIA, ATP6V1D, RGS4, LUM, EIF2S3, SERPINB9,
AQP9, SORD, FGL2, MSMB, ST6GAL1, ABHD10, FABP4, HHEX, PUDP, ACP5, DHRS2, ASPN, SFRP4, ERGIC2, RASGRP1, OAT, CLEC11A, PPIF, MUC5AC, IL17RB, TSC22D1, RFC5, MT1F, ARL6IP1, EEF1A2,
HLA-DMB, CSRP3, CPVL, XPO7, TGM2, SLC26A2, EFNB3, EFHD1, LRIG1, EGR3, FGF13, MBOAT7, AK4, ARHGEF6, CCDC47, TBC1D9, ALG5, MICB, SH3YL1, PLEKHF2, CPOX, GUCY1A1, MSLN, CAPZA2, TPBG,
GATM, ATP6V1H, GOLGA7, NUP58, LY96, KRT7, MEG3, HSPH1, BEX4, PEA15, NUDT9, NR2F2, HAT1, CDH3, DCUN1D1, FZD6, ANKRD46, LYN, CYP1B1, SIAH2, GRAMD1C, PLK1, RCN2, CRABP1, IFIT1,
ANXA6, ZFAND1, PLSCR1, TXNL4A, FXYD6, DCN, KLF2, SDC2, ZNF267, TMSB15A, IGFBP5, KDSR, DPY19L4, CLEC4A, PCLO, RMI1, NDRG2, RNF130, BST2, RSL24D1, MUC16, SLC35A5, SPON1, GPX1, PRPS2,
CANX, PBK, PMPCB, CYBA, APOE, CHCHD7, CDC42, PCLAF, RNF138, IFI27, AHCY, DNAJC15, PID1, TFPI, COMMD8, CSPG5, ISYNA1, PLEK, SERINC5, CAMLG, LY75, TMEM70, PSCA, HLA-DQA1, GULP1,
IGF1, LPXN, LEPROT, CYP4B1, MBL2, OSBPL11, MPO, SELENOT, NTRK2, TSPAN5, PRMT1, GLUD1, TFRC, FAM171A1, GYG1, FCHSD2, KRAS, TRAPPC2, EIF1AX, CEP15, ITGAE, OAZ2, DACT1, SLC30A1, FECH,
LDLRAD4, HLA-DOB, CGRRF1, CALHM2, SEPTIN6, KRCC1, DNAJB9, PDAP1, ASAP1, PSMA3, UGCG, SNAP23, SCNN1B, NARS1, PTGER3, NUSAP1, MRPS33, LY6H, PADI2, TM6SF1, PDIA3, CYB5R4, NME5, SLC2A10, BCL6

Decreased expression (249):
EIF1AY, KDM5D, RPS4Y1, DDX3Y, MAP7, AKR1B10, CA12, HMGCS1, USP9Y, ALDH3A2, S100A11, RBPMS, SERPINB2, SPATA20, P3H2, PERP, NVL, TPSAB1, KRT16, TUBB2B, JAG1, HSPB1, LGR4, SFN, AKR1C2,
AKR1C1, IGFBP6, AHNAK2, AUTS2, CRYAB, AQP3, CALML3, NDRG1, CNPY3, ALOX5AP, TUFT1, AGR2, KRT14, DACH1, SPRR2B, GPX3, MTCL1, ABCC3, KLK11, PEG10, RRBP1, COCH, CXCL14, MALL, TTTY15,
PMP22, LGALS4, SPRR1B, DSG1, CD320, EDN1, CRYBG1, BMP2, GPX2, CDH17, CFTR, GJA1, PRUNE2, HS2ST1, ARHGEF12, CRCT1, MID1, HSPB8, SNHG14, INSM1, KRT1, DSTN, SPP1, KANK1, EXT1,
EPS8L2, PDE4D, KRT20, SPRR1A, RBCK1, DSP, FGFBP1, KRT6A, PSMF1, MATN2, JMJD6, ZNF750, RXRA, AOC1, TGFB1, NAV2, FGFR1, COLEC12, MVP, TUBB2A, DEGS1, CARMIL1, UBR4, MEIS2, TGM1,
PGGHG, AK1, SKIC2, CXCL5, ALDH3A1, NEDD9, CCL20, MLLT3, IGSF3, HNRNPH3, LAMB1, HOXB6, AKR1C3, TIMM22, COXFA4L2, GRWD1, SIK1, CELSR1, VIL1, SMR3B, INAVA, TSPAN8, TGFBI, ANXA13, S100A2,
NFATC3, ENAH, FZD5, CDA, MYO6, HMOX1, NQO2, TENT5A, SCEL, GGT1, FST, RNF43, SLC3A1, SLC47A1, CYP3A5, ACTG2, HOPX, FKBP9, SLC22A3, RELB, IVL, TUBB3, S100A10, SLC39A8, BCAT2,
LSM5, KRT75, ITGA8, DEFA5, SRC, SEMA4D, TACC2, CADM1, PLS3, GNAI1, RIPK4, PDZK1IP1, MAST4, PARVA, GSTA4, IL36G, FERMT1, TRIM16, HSPG2, PLXNB2, ITPRID2, FBN2, DSC2, MTARC1, FCGBP,
DKFZP586I1420, LOXL1, EDF1, TRIOBP, PLCB3, C1orf116, SPRED2, MLLT11, TM4SF20, NXN, LAMB3, EPHA2, LAMA4, C1QA, JUP, GSTP1, EXPH5, MET, SYBU, VNN1, LGALS8, PRKY, CXADR, YBX3, APOD,
COL17A1, KPTN, POF1B, MAP1B, TM4SF1, BPHL, TXLNA, TUBB4B, GALNT2, FOXF2, AAMDC, PAX6, CHGB, COBLL1, ABCF1, IL18, IL22RA1, PPP1R13L, COL9A2, PLCB4, CALML5, MAD1L1, RRP12, CHKB, CAVIN1,
KLK10, ASS1, AOPEP, FUT1, ANGPT1, FAM13A, AURKB, PIEZO1, DYNLL1, ATP9A, DPP4, BRD9, NPR3, ERBB3, SEC16A, NHLH2, PKP1, C1QB, PPP1R3C, AGAP1, PHIP, RAB25, FOCAD, ASCC2

Gene list: EFNA3
ephrin-A3. This gene encodes a member of the ephrin (EPH) family. The ephrins and EPH-related receptors comprise the largest subfamily of receptor protein-tyrosine kinases and have been implicated in mediating developmental events, especially in the nervous system and in erythropoiesis. Based on their structures and sequence relationships, ephrins are divided into the ephrin-A (EFNA) class, which are anchored to the membrane by a glycosylphosphatidylinositol linkage, and the ephrin-B (EFNB) class, which are transmembrane proteins. This gene encodes an EFNA class ephrin. [provided by RefSeq, Jul 2008] (NCBI Entrez Gene Database, 1944)
Link: https://ncbi.nlm.nih.gov/gene/1944
